Gene set: CPC014 A549 24H-gr-108-10.0
Species: Homo sapiens
Database: Enrichr library LINCS L1000 Chem Pert
Set type: genes differentially expressed after treatment with a drug or compound
Resource: https://clue.io/

Up-regulated or higher (82):
ACOT7, ADAM12, AIMP2, AKR1B1, ALG12, ATRAID, BCR, BLCAP, BMP7, BRD4, C2, CALCB, CCHCR1, CCNH, CDK13, CITED2, CREB1, CRELD1, CROCC, CYP3A43, CYP4F11, DDIT4, DDX3Y, DNAH2, EDA2R,
ERC2, FOSL1, GYPB, HLA-DOA, HLF, HLTF, HTR5A, IFNGR1, KLHL21, KNOP1, LAMP5, NPEPL1, NQO2, NTRK2, PKLR, PLP1, PLS3, PLSCR2, PLSCR4, PLXDC1, PLXNA1, PODXL, POLR2J, POLR3F, PPP1R14B,
PPP1R17, PTPRO, PWP1, REEP4, RFPL2, RFX1, RGS5, RNASEH2A, RPA1, RPL18, RPL31, RREB1, SH3BP5, SIKE1, SLC22A1, SLC22A5, SLC29A1, SLC30A10, SLC38A6, SLC38A7, SNAPC3, SOD2, SOX11, SPINK2, SPN,
SPPL2B, SQLE, SRC, SRGN, SSTR3, TFDP1, ZNF512B

Down-regulated or lower (91):
ABHD6, ACTB, ADH5, AGL, AKAP13, AKT1, AKTIP, ALDH18A1, ALPG, ANK1, ANXA2P1, ANXA2P2, APMAP, ARID1A, ARMH3, ARTN, ATP2A3, AURKA, CALCRL, CALU, CASKIN2, CASP10, CCDC144A, CCKBR, CCL5,
CDC14B, CDC16, CDC42EP1, CDKN2D, CENPN, CES3, CLEC4A, CLN3, CLOCK, CMKLR1, COLGALT2, CORO1A, DCUN1D4, DICER1, DPM3, DRD1, DUSP3, EHBP1, EHMT1, EPB41L1, EPHA3, ERGIC3, ESR1, FLJ42627, FMO2,
GFAP, GINS2, GNAT1, HAX1, HSPH1, HUNK, IDH3G, IGFBP1, IGFBP2, ITGA2, ITSN1, JMJD7, KLHL35, KRT84, LPCAT4, LSR, LYST, MELK, MYL9, NOX4, NPAS1, ODAD2, PAGR1, PDIA6, PGGHG,
PLEKHH3, PLS1, PROS1, PRR5, RETREG2, SNHG20, STUB1, TCP1, TM9SF3, TOR1A, UGGT1, YRDC, ZNF586, ZNF787, ZNHIT3, ZNHIT6
